# Samhd1 Recurrently Mutated Prolymphocytic GSE100882 1

Organism: Homo sapiens
Source: Enrichr library RNAseq Automatic GEO Signatures Human
Set type: genes differentially expressed between conditions of a GEO RNA-seq study

Up-regulated or higher (250):
TENM4 ADGB POPDC1 ZNF121 RPL23AP81 FABP2 EIF5AL1 ZFHX3 ACTG1P3 DYNC1LI2 ACTMAP MAB21L3 PRSS16 GTF2IP7 CR1L CXCL16 FCAR RP11-646I6.3 AL023806.1 FAM81A ETFDH TYW5 PLA2G4D POMT2 RP11-462B18.1
FAM111B VMO1 FGF13 TRPC5 SLX4IP FAM227A MDM2 PTBP2 MTARC1 DOC2A KIAA1328 DONSON MYO19 SLC12A5 MSH5 MAST4 FKBP14 UBE2G2 AC008072.1 PRG2 XYLB STRC FERP1 PPARGC1B JADE3
TMEM170B CCDC8 RP11-240B13.2 ZNF326 PCDHGB7 SLC5A12 ACSBG1 WTIP SERPINF2 SNX18P3 NPIPB4 RP11-206L10.2 FILIP1L AC009060.1 ERMN SERPINB10 TCF7L2 RCBTB1 ATP2B1 HLA-DQA1 POLR3G SLFNL1 SREK1 RP11-631M21.7 HOOK3
CLCN5 ZNF26 SLC31A1 TMEM198B ZNF280C PGF ASTN2 CEP170B ZNF704 IGHVII-30-43 ATXN3 FRK CPN2 BAZ2B FGD4 FNIP1 PAPLN STK3 NWD1 ANKRD30B KCNE4 MOB1B RP11-250H24.2 SSTR2 PIAS2
SYCP1 DMXL2 KYNU TCERG1 PAN3 METAP1D ABCC9 RP11-402K9.1 SRD5A1 TMEM45A SLC35A3 GRAMD4P3 SPINK9 RANBP17 GTF2IP9 DNAH7 TMEM17 SELENOI IL17RD SMIM31 RP11-466F5.6 DGKB ADAM32 PEAK1 RASEF
GTF2IP20 PKN2 MACROH2A1 RP11-392E22.5 RP11-456P18.2 CTHRC1 CCDC125 CYP2B7P MTCL2 TEX35 FRRS1 KANK2 CXADR SCAMP5 DDX18P1 FBXL20 KCNV1 EVI5 C4orf36 GAS2L1P2 TIPE3 CEP95 STEAP4 WDPCP SPTBN2
REL CYP3A5 RP11-392E22.9 GOLGA6L9 SLC43A2 ACVR2A ASPA ITSN1 MIPOL1 MEX3A PFKFB2 ZNF117 PPM1L PLXNB2 CLEC7A PRMT1P1 MDM4 PAG1 SHTN1 MGST1 AC013461.1 OR13I1P CFAP69 A1CF BLTP3A
FGD6 CACNA1A L2HGDH ZDHHC11 CFAP54 ANKRD18CP ZC2HC1C FN1 GPR137C HGSNAT PRPS1P2 TENM1 MAP4K3 NAA25 CMBL UGGT2 ZNG1A CYP46A1 UBE2Q2P2 TMEM132A MAML3 COLEC11 SOX2 BCL7A TMEM63B
PLVAP HELB LTBP4 USP49 KCND1 POU5F1P3 MORC4 CCDC74A SLC8A2 DNM1L OBSL1 GTF2IP12 TPTE2P2 XRCC2 N4BP2 RP11-484L7.2 NOPCHAP1 GTF2IP13 FZD6 CEP112 RP1-76C18.1 NFAT5 CRLF2 KREMEN2 KAT2A
BLOC1S6 ADAMTSL3 TP53I3 LAMB1 RP5-1099D15.1 TLCD5 SPDYA IL11 ATF7IP2 CFAP92 ARHGAP32 CSPP1 DERL3 MINDY2 RPL36AP15 CPT1A NEDD4 TLN2 ULBP1 RP11-403F21.4 LAMA1 LINC02898 LPP MROH6 EML6

Down-regulated or lower (250):
ACACB, ADAM12, ADGRE4P, ADGRG1, AKAP7, ALDOC, ARHGAP30, ARHGEF3, ARL6IP5, ASCL2, ATP6V0E1, BET1L, BORCS6, C11orf68, C19orf12, C19orf25, C1orf21, CALHM2, CAP1, CCDC97, CCR10, CCR5, CCR8, CCR9, CD101,
CD2, CD3D, CD48, CHMP7, CHN1, CNOT12, CNTNAP1, COL5A1, COL5A3, CPQ, CREB3, CST7, CTLA4, CXCR5, CXCR6, CYB561D2, CYB5R1, DHRS7, DKK3, DMTN, DOK1, DUSP16, EDARADD, ELAPOR1, ELOVL1,
ENDOD1, EOMES, EVC2, EVI2B, F2R, FGFBP2, FLOT2, FYN, GDF11, GFPT2, GIMAP1, GIMAP6, GIMAP7, GPKOW, GPR25, GZMH, HABP4, HAX1, HCLS1, HCST, HLA-F, HNRNPA1P21, HOPX, HSD17B11, IFTAP,
IGF2R, IL16, IL18BP, IL18RAP, INTS5, IRF2BP1, KIAA0040, KIF5C, KLRC1, KLRC2, LAG3, LAPTM5, LENG1, LIMA1, LTK, M6PR, MAN1A1, MAN1C1, MEOX1, METTL23, MKRN3, MMP28, MOCS1, MPP2, MRPL43,
MSC, MVP, MYL12A, NECAP2, NEFH, NOSIP, NPTXR, NTN4, OSTF1, OSTM1, PDLIM2, PHC1P1, PI16, PJA1, PLAAT4, PLEKHA8P1, PLEKHF1, PLPP1, PRF1, PRR13, PRR5L, PSMB10, PTGDR2, PTPRCAP, PTPRM,
PYGO2, RAB11FIP5, RAC2, RIMS3, RORC, RP11-61L23.2, RP4-583P15.14, RPA2, RTL6, S1PR5, SARS1, SCAMP2, SDHAF2, SELENOM, SEMA3G, SFRP5, SH3KBP1, SIT1, SLC35C1, SLC4A10, SMIM1, SMPD1, SNRPN, SOX13, SPN,
SPRYD3, SPSB1, SRSF8, SSR2, STX5, SYT11, TBX21, TGFBR3, THAP7, TIGIT, TINF2, TNFSF12, TRAFD1, TRAV1-1, TRAV1-2, TRAV12-1, TRAV12-2, TRAV12-3, TRAV13-1, TRAV13-2, TRAV14DV4, TRAV16, TRAV17, TRAV19, TRAV20,
TRAV21, TRAV22, TRAV23DV6, TRAV24, TRAV25, TRAV26-1, TRAV26-2, TRAV27, TRAV29DV5, TRAV30, TRAV35, TRAV36DV7, TRAV38-1, TRAV38-2DV8, TRAV39, TRAV41, TRAV5, TRAV8-1, TRAV8-2, TRAV8-6, TRAV9-2, TRBV1, TRBV10-2, TRBV11-1, TRBV11-3,
TRBV12-3, TRBV12-5, TRBV13, TRBV14, TRBV15, TRBV18, TRBV2, TRBV20-1, TRBV21-1, TRBV23-1, TRBV24-1, TRBV25-1, TRBV27, TRBV28, TRBV29-1, TRBV3-1, TRBV4-1, TRBV4-2, TRBV5-1, TRBV5-4, TRBV5-6, TRBV5-8, TRBV6-1, TRBV6-2, TRBV6-4,
TRBV6-5, TRBV6-6, TRBV7-2, TRBV7-3, TRBV7-7, TRBV7-8, TRBV7-9, TRBV9, TRDC, TRDV1, TRDV2, TRGV9, TRPA1, TSPAN5, U47924.6, UBXN1, USP28, VAMP5, WIPF1, XKRX, ZBTB2, ZMAT2, ZNF319, ZNF48, ZNF646

Study: GSE100882
